Celecoxib_NCI-H460
Homo sapiens, Harmonizome dataset Tahoe Therapeutics Tahoe 100M Perturbation Atlas

Celecoxib perturbation in NCI-H460 cell line (Tahoe Therapeutics)

Set type: drug perturbation
Association: gene-drug perturbation associations by differential expression of gene following drug perturbation
Measurement: gene expression by RNA-seq

Increased expression (100):
CD55, HSP90B1, PDE4D, GBE1, ESYT2, HSP90AA1, TNFAIP3, LSAMP, PDE3A, DPP10, NBEAL1, PRELID2, RPS6, SLC2A3, VIM, AUTS2, MCL1, P3H2, HERC4, NR4A2, P4HB, XYLT1, RAD51B, FNIP1, SOD2,
SQSTM1, CTBP2, CDH13, TENM2, PTPRM, FNDC3A, WARS1, BNIP3, MAP7, BNIP3L, DENND1A, CAMTA1, SMOC1, NDRG1, CHL1, IGFBP3, CITED2, NRXN3, IFIT3, RPS12, NCOR2, ENO1, P4HA1, HILPDA, RABGEF1,
ERO1A, IL6, PRKN, EEF1A1, AKAP12, AKAP13, BASP1, TTC28, ABL2, ATP1B3, SDK1, DNER, TPM3, HIVEP2, PKM, PDIA3, NR4A3, FAM107B, SMAD2, NFAT5, FAM13A, IFIH1, ATP2B1, FMNL2, GLRX,
ENO2, UNC5D, SLC2A13, AGAP1, CANX, CHD1, MXI1, RPS19, STC1, ADARB2, PITPNC1, DDIT4, DHRSX, LMNA, ZC3HAV1, NEDD4L, SVIL, PPP1R15A, UBC, RORA, KMT2E, ARHGEF10, SPAG9, PTMA, GRB10

Decreased expression (100):
- CDH11 (cadherin 11)
- GDA (guanine deaminase)
- TXNRD1 (thioredoxin reductase 1)
- CYP1B1 (cytochrome P450 family 1 subfamily B member 1)
- EFNA5 (ephrin A5)
- SLC7A11 (solute carrier family 7 member 11)
- NAMPT (nicotinamide phosphoribosyltransferase)
- SMYD3 (SET and MYND domain containing 3)
- NEK7 (NIMA related kinase 7)
- ASPH (aspartate beta-hydroxylase)
- TFPI2 (tissue factor pathway inhibitor 2)
- NPAS2 (neuronal PAS domain protein 2)
- TRIO (trio Rho guanine nucleotide exchange factor)
- MDM2 (MDM2 proto-oncogene)
- SPOCK1 (SPARC (osteonectin), cwcv and kazal like domains proteoglycan 1)
- NRCAM (neuronal cell adhesion molecule)
- TNPO1 (transportin 1)
- SAMD4A (sterile alpha motif domain containing 4A)
- ENAH (ENAH actin regulator)
- HSPA5 (heat shock protein family A (Hsp70) member 5)
- TM4SF1 (transmembrane 4 L six family member 1)
- COL5A2 (collagen type V alpha 2 chain)
- RTN1 (reticulon 1)
- PLCB1 (phospholipase C beta 1)
- CTSC (cathepsin C)
- TGFBI (transforming growth factor beta induced)
- RTN4 (reticulon 4)
- VCL (vinculin)
- SRGAP1 (SLIT-ROBO Rho GTPase activating protein 1)
- DST (dystonin)
- COL8A1 (collagen type VIII alpha 1 chain)
- ADAMTS6 (ADAM metallopeptidase with thrombospondin type 1 motif 6)
- ABCC2 (ATP binding cassette subfamily C member 2)
- SEMA3A (semaphorin 3A)
- PBX1 (PBX homeobox 1)
- OSMR (oncostatin M receptor)
- PHF20 (PHD finger protein 20)
- COL4A5 (collagen type IV alpha 5 chain)
- CSGALNACT1 (chondroitin sulfate N-acetylgalactosaminyltransferase 1)
- ITGB1 (integrin subunit beta 1)
- DCBLD2 (discoidin, CUB and LCCL domain containing 2)
- TFPI (tissue factor pathway inhibitor)
- KYNU (kynureninase)
- CRIM1 (cysteine rich transmembrane BMP regulator 1)
- NF1 (neurofibromin 1)
- SLC7A2 (solute carrier family 7 member 2)
- RBM39 (RNA binding motif protein 39)
- HNRNPA2B1 (heterogeneous nuclear ribonucleoprotein A2/B1)
- AP1S3 (adaptor related protein complex 1 subunit sigma 3)
- BCAR3 (BCAR3 adaptor protein, NSP family member)
- ARHGAP29 (Rho GTPase activating protein 29)
- ATAD1 (ATPase family AAA domain containing 1)
- ASPM (assembly factor for spindle microtubules)
- CDC42BPA (CDC42 binding protein kinase alpha)
- CARD16 (caspase recruitment domain family member 16)
- NFE2L2 (NFE2 like bZIP transcription factor 2)
- RASSF8 (Ras association domain family member 8)
- LPGAT1 (lysophosphatidylglycerol acyltransferase 1)
- MFF (mitochondrial fission factor)
- AOPEP (aminopeptidase O (putative))
- HNRNPH1 (heterogeneous nuclear ribonucleoprotein H1)
- ANKRD17 (ankyrin repeat domain 17)
- TBC1D8 (TBC1 domain family member 8)
- TOP2A (DNA topoisomerase II alpha)
- OGA (O-GlcNAcase)
- CD109 (CD109 molecule)
- NCOA7 (nuclear receptor coactivator 7)
- CENPF (centromere protein F)
- WDR43 (WD repeat domain 43)
- CFLAR (CASP8 and FADD like apoptosis regulator)
- TAF1D (TATA-box binding protein associated factor, RNA polymerase I subunit D)
- PALLD (palladin, cytoskeletal associated protein)
- MKI67 (marker of proliferation Ki-67)
- GAPDH (glyceraldehyde-3-phosphate dehydrogenase)
- PDLIM5 (PDZ and LIM domain 5)
- RAB10 (RAB10, member RAS oncogene family)
- TMX4 (thioredoxin related transmembrane protein 4)
- LAMA1 (laminin subunit alpha 1)
- TUSC3 (tumor suppressor candidate 3)
- EVA1C (eva-1 homolog C)
- NUCKS1 (nuclear casein kinase and cyclin dependent kinase substrate 1)
- SLC25A5 (solute carrier family 25 member 5)
- PTGR1 (prostaglandin reductase 1)
- SPRED2 (sprouty related EVH1 domain containing 2)
- GRAMD1B (GRAM domain containing 1B)
- PHF14 (PHD finger protein 14)
- ANKRD28 (ankyrin repeat domain 28)
- ACTG1 (actin gamma 1)
- AGFG1 (ArfGAP with FG repeats 1)
- RBMS2 (RNA binding motif single stranded interacting protein 2)
- POU2F1 (POU class 2 homeobox 1)
- PHLDB2 (pleckstrin homology like domain family B member 2)
- IGF1R (insulin like growth factor 1 receptor)
- CHML (CHM like Rab escort protein)
- DPYD (dihydropyrimidine dehydrogenase)
- PRRC2B (proline rich coiled-coil 2B)
- STXBP5 (syntaxin binding protein 5)
- MYOF (myoferlin)
- KIF21A (kinesin family member 21A)
- HIF1A (hypoxia inducible factor 1 subunit alpha)
